Organism: Homo sapiens
Source: Enrichr library LINCS L1000 Chem Pert
Set type: genes differentially expressed after treatment with a drug or compound
Resource: https://clue.io/

Up-regulated or higher (107):
PRY, COL8A2, CBLL1, ABCD3, WNT7A, ANP32A, MFSD1, TCP10L3, CALY, DNAH9, WFS1, DCAF11, RBCK1, APOBEC3A, ADAM11, P2RY2, CCL25, DYNC2LI1, ASRGL1, DPYSL4, WSB2, AURKA, MVB12B, CCL18, ERLIN1,
KCNJ12, CTRB2, PPP2R5D, ARPP19, CYP2W1, ARHGAP33, VWA7, PLCE1, TRIM13, REEP4, MAU2, CALU, CYLD, NPEPL1, TALDO1, IFT74, BAP1, CPA4, KIF18B, AASS, CD44, ARHGAP35, BTF3P11, VAPB, GRID2,
PKLR, CCDC25, CEP104, SMYD3, EPS8, ALOX5AP, TRAP1, SLC27A3, TANC2, ADCY2, APBB2, BCAR3, JMJD7, AGRN, KAT7, CCND2, CEP76, CEP97, AGPAT5, NR4A3, NPBWR2, CDH3, SOX4, CDHR1, C2CD5,
GABRB3, RREB1, ARFGAP1, BBS10, PKP3, PMP22, SYK, ZXDB, P2RY14, KHDRBS3, SMC1A, GYS1, APEH, FBXO9, ADAMTS8, IDH3A, ABCF2, EXOSC4, HECA, ADH5, EN1, PDE4DIP, RPA1, ADAMTS7, IFNGR1,
DLEC1, ZWINT, DCAF10, DNMT1, JUN, EPOR, IPO9

Down-regulated or lower (47):
ACO2, ACOT7, ADAMTS2, AKR7A3, ALDH9A1, ALDOA, ANO10, ANXA11, AP1S1, ATP2A3, ATP2B4, BLVRA, BRCA2, BTNL2, CDC20, CHMP6, CIB2, CLEC1B, COL8A1, CPNE6, CPOX, CYP2C9, DDR1, DHRS2, DNAH17,
DNAJC4, DSG2, EYA2, FPGS, GYG2, HSPH1, IKBKB, IKBKE, KDSR, KPLCE, LHX1, LHX2, LMX1B, MTMR1, NHLRC2, POLR2E, PRLH, PSG6, SATB1, SMNDC1, TLE1, ZNF451

Set: CPC006 WSUDLCL2 6H-pnu 74654-80.0
